Organism: Mus musculus
Source: Enrichr library HDSigDB Mouse 2021
Set type: gene signatures collected for Huntington's disease research
Resource: https://www.hdinhd.org/

Genes (10):
Cyb5r2, Edn3, Fam107a, Frem1, Frmd7, Krt73, Pbx3, Scml4, St6galnac5, Tnfaip8l3

Gene list: Markers Present In Sncg GABAergic Neurons PMID26727548
Study: PMID:26727548
